Organism: Homo sapiens
Source: Harmonizome dataset NIBR DRUG-seq U2OS MoA Box Gene Expression Profiles
Set type: drug perturbation
Association: gene-drug perturbation associations by differential expression of gene following drug perturbation
Measurement: gene expression by RNA-seq

Increased expression (2):
PSMD12, CCNI

Set: BA-75-VA57_0.01uM
Dose=0.01uM, 7-[[5-chloro-2-(2,4-dimethoxyanilino)pyrimidin-4-yl]amino]-2-methyl-4-[4-(4-methylpiperazin-1-yl)piperidin-1-yl]-3H-isoindol-1-one, FAK inhibitor targeting PTK2 (Novartis, 67037549)
Link: https://pubchem.ncbi.nlm.nih.gov/compound/67037549
